Gene list: Twist1 OE mouse GSE50002 sample 1071
Species: Mus musculus
Database: Enrichr library Gene Perturbations from GEO
Study: GSE50002
Set type: genes differentially expressed after knockdown, knockout, mutation or overexpression of the named gene
Resource: http://www.ncbi.nlm.nih.gov/geo/

Up-regulated or higher (353):
Cish, Pim1, Agrn, Fgb, Adrb2, Cxcl17, Xaf1, Btg2, Clec2d, Nucb1, Itgb5, Acsf2, Stat1, Gabarapl1, Gab2, Lamc3, Itm2b, Trafd1, Gpc4, Phf11d, Por, Hp, Calcoco1, Camk2n1, Pdcd4,
Steap4, Irf7, Mocs1, Tcn2, Tor3a, Elfn1, Apof, Sbsn, Ifit3, Id3, Rigi, Ceacam1, Fcgrt, Mov10, Glb1, Susd6, Serpinf1, Eeig1, Pdk4, Gskip, Castor2, H1f3, Acox1, Tnfsf10, Csf1,
Omd, Tmem150a, Plscr2, Mylip, Cpm, Folh1, Fkbp7, Tent5c, Cdcp3, Pnrc1, Mxd4, A4galt, Crispld2, Arg1, Zfp36, Rassf4, Tgfb2, Timp2, Irgm1, Irgm2, Itgbl1, Gbp7, Catsperd, Ggt1, Lxn,
Igsf11, Oas1b, Il6st, Ddx60, Saraf, Samd9l, Creb3, Parp14, Atp6v0d1, Phf11a, Lncpint, Gsap, Usp18, Ifit1, Ttc38, Cxcl10, Mir27a, Anxa8, Bmpr1b, Gaa, Tnxb, Apod, Dyrk1b, Edem2, Ifi211,
Raet1a, Serpinb9, H2-L, Ifi203, Nrbp2, Wdr93, Scnn1a, B4galt5, Rnf223, Hexa, Cyp27a1, Parp11, Crtap, Angptl4, 4932416K20Rik, Vwa5a, Sema5a, Phldb2, Ifi35, Antxr1, Bst2, Ptprf, Abca2, Atf3, Sulf2,
Helz2, Ogn, Cmtr1, Adh1, Serpinb9e, Pdgfc, Tnnt2, Ecm1, Mafk, Ctsl, Creg1, Mfsd11, Nr4a1, Zfp746, H2-K2, Mrps26, Ddit4, Ltbp3, 1810010H24Rik, Gbp2, Nr4a2, Oasl2, Phyhd1, C3, Ifi202b,
Chst11, Cxcl1, Erap1, Nfe2l1, Aldh2, Cmtm3, Cyp2b10, BC094916, Calr4, Prnp, Ypel3, Fgfr3, Gbp11, Klk1b27, Fos, Porcn, Oas1a, Oas3, Aldh3b1, Ggct, Xdh, Ctso, Abca1, Grcc10, Psmb9,
Adam8, Psmb8, Trim14, H2-T10, Ndufs6, Ifi205, Scarb2, Zfp568, Herc6, Vasn, Egr2, Stra6, Wipi1, Furin, Pink1, Gm2a, Kcnip3, Tgm2, Rflnb, Slc31a2, Isg15, Pbx1, Ube2l6, Prkce, Psme2b,
App, Mme, Oas2, Maf, Tax1bp3, Klk1b16, Igfbp5, Mir671, Rtp4, Cpq, Ltbp4, Ets2, Tnfaip3, Atp6v1b2, Atp2b4, Sun2, Scarf2, Lats2, Trim30a, Tmem184b, Irf1, Erlin1, Ifi209, Dagla, Abat,
Trp53inp1, Dpp7, Nab2, Fgg, Cyp1b1, Glis3, Ifit3b, Trpv4, Ly6e, Lix1l, Npdc1, Gdpd3, Ifi27l2a, Myc, Krt8, Gdpd5, Stat2, Lbp, Eif2ak2, Slc14a1, Dennd5a, Nfkb2, Tap1, Prss8, Zfp36l1,
Eppin, Cd99l2, Smad9, Adhfe1, Raet1e, Prorp, Ctsd, Obp2a, 4930584F24Rik, Spint2, Kdm7a, Lgals9, Spon1, Tomm5, Ifi44, Lgals3bp, Lamb2, Ccpg1, Bcl6, Lrp1, Oasl1, Crebrf, Ifitm3, Fmc1, Vtn,
Csprs, Limd1, Ccl5, Iigp1c, H2-K1, Gpr75, Fbln2, Olfml3, H2-T25, Adar, Agt, H2-Q7, Dtx3l, Tgtp1, Klf10, Mx1, BC005685, Serinc5, Iigp1b, Havcr2, Lrg1, Cd47, Lrp4, Gbp3, Amy1,
Rsad2, Gpr146, Slc43a2, Syt7, Rnf213, Gnao1, TAZ, Rarres1, Scarna13, Mab21l4, Dusp1, H1f2, Klf15, Gns, Smpd1, H2-M1, Parm1, Mir22, Depp1, Gpnmb, Mgat3, Fosb, Syt13, Or2y7, Plec,
Cbr2, Eif3f, Stard13, Os9, Tapbp, Irf9, Apol9b, Or8k30, Mx2, Glrb, Aif1l, Angptl7, Copz2, Samhd1, Pttg1ip, Itm2c, Rab3il1, P4ha3, Sp100, Klhl24, Trim21, Vegfd, St3gal5, Gm12888, Nrip3,
Mrps28, Tcp11l2, Trp53inp2

Down-regulated or lower (247):
Cep192, Cenpp, Lss, Dtl, Tacc3, Spag5, Spc25, Nr1h5, Rnf125, Steap1, Atad2, Nuf2, Zcwpw1, Msmo1, Sgo1, Etv5, Tdg, Mis18bp1, Scyl3, Pdk1, Pmf1, Gtf2e2, Kcne3, Or5an10, Ccnyl1,
Mnd1, Pole2, Snora19, Ska3, Trip13, Hmgb2, Incenp, Dars2, Rad51c, Rbbp8, Snora21, B9d1, Mir467b, Dna2, Il33, Tbc1d7, Rny1, Ciart, Efna3, Dlgap5, Pola1, Nup107, Mir297b, Anp32e, Brca1,
Fignl1, Etv4, Vmn1r222, Sqle, Chek2, Cdca8, D4Ertd617e, Espl1, Ipo11, Lsm3, Ccdc18, Kif20b, 2410024N13Rik, Ccne2, Plod2, Knl1, Gemin6, Arhgap11a, Cenpf, Anp32-ps, Gm2011, Aldoc, Esco2, Hells, Polr2d,
Stil, Cyp51, Cdc7, Eda2r, Skp2, Pimreg, Ift80, Kntc1, Hat1, Fanca, Slf1, Clybl, Mcm3, Rnf121, Tmem54, Snora16a, Tmem97, Snord53, Srsf7, Chek1, Cdc45, Mthfd1l, Mir669a-2, Lonrf3, Fbxo5,
Pgap1, D030028M11Rik, Ptcd3, Pole, Tmem100, Hmmr, Mrps27, Snord118, Gen1, Snora34, Zfyve9, Tmem71, Mettl28, Cip2a, Scarna8, 2810408A11Rik, Cdca5, Plk4, Rad51ap1, Rundc3b, Cenpe, Trim59, Ap1s3, Sult1e1, Kif18a,
Kif14, Aldoart1, H2ac4, Dennd11, Pclaf, Gins1, Dnajc22, Dscc1, Phf11c, Kbtbd4, Pjvk, Orc1, Cenpw, Pbk, Nup43, Cdkl5, Pdk3, Mms22l, Kif2c, Umps, Snora2b, Idi1, Nek2, Polr3g, Ncapg,
Rpa3, Pdss1, Sgo2a, Mtfr2, Mir680-2, Ero1a, Fbl, Dhfr, Melk, Mir467d, Kif11, Pnma3, Fbxo48, Polq, Cenpk, Mapre2, Depdc1a, Cdc25b, Gm15085, Or4k52, Cdkn3, Fdps, Pabir2, Ncapg2, Lsm5,
Fancl, Prim1, Ddias, Rad51, Diaph3, Zfp934, Rad54l, Cited1, Haus6, Fanci, Tex30, Snora69, Cps1, Lars1, Spidr, Rfc3, Trmt13, Smc2, Gstm5, Bnip3, Ormdl1, Snx7, Apaf1, Mmgt1, Cdca2,
Rttn, Acsl3, Tipin, Tstd3, Snord35a, Ccnb1, Fam162a, Or6a2, Fancb, Blm, Exo1, Atad5, Wdr76, Insig1, Kif15, Shcbp1, Speer4a1, Inpp5j, Or10d4, Cav2, Snord96a, Cenph, Rnaseh2b, Cdca3, Snord58b,
Gins2, Pfkp, Cdt1, Mir19a, Hmgcs1, Brca2, 2310067E19Rik, Abhd18, Rad51b, Dhrs7, Cenpi, Nadk2, Spink11, Pgm2, Nusap1, Tmed9, D030056L22Rik, Bub1, Bod1, Gbe1, Cep55, Fancm
